Organism: Homo sapiens
Source: Enrichr library LINCS L1000 Chem Pert
Set type: genes differentially expressed after treatment with a drug or compound
Resource: https://clue.io/

Up-regulated or higher (58):
- GTF3C2 (general transcription factor IIIC subunit 2)
- ADCY9 (adenylate cyclase 9)
- APEH (acylaminoacyl-peptide hydrolase)
- FBXO11 (F-box protein 11)
- ALMS1 (ALMS1 centrosome and basal body associated protein)
- NRL (neural retina leucine zipper)
- NVL (nuclear VCP like)
- ETV2 (ETS variant transcription factor 2)
- IL22RA1 (interleukin 22 receptor subunit alpha 1)
- GYS1 (glycogen synthase 1)
- NAXD (NAD(P)HX dehydratase)
- IQGAP1 (IQ motif containing GTPase activating protein 1)
- AMACR (alpha-methylacyl-CoA racemase)
- ITGA8 (integrin subunit alpha 8)
- CYP1A2 (cytochrome P450 family 1 subfamily A member 2)
- AKR1C3 (aldo-keto reductase family 1 member C3)
- ATN1 (atrophin 1)
- NOP14-AS1 (NOP14 antisense RNA 1)
- KCNJ16 (potassium inwardly rectifying channel subfamily J member 16)
- ARID5B (AT-rich interaction domain 5B)
- DUSP22 (dual specificity phosphatase 22)
- HTR5A (5-hydroxytryptamine receptor 5A)
- GAPDH (glyceraldehyde-3-phosphate dehydrogenase)
- CBFA2T2 (CBFA2/RUNX1 partner transcriptional co-repressor 2)
- GUF1 (GTP binding elongation factor GUF1)
- PRAF2 (PRA1 domain family member 2)
- WSB1 (WD repeat and SOCS box containing 1)
- HLTF (helicase like transcription factor)
- IFT122 (intraflagellar transport 122)
- PTPRO (protein tyrosine phosphatase receptor type O)
- ABCA5 (ATP binding cassette subfamily A member 5)
- PRKCI (protein kinase C iota)
- LMO4 (LIM domain only 4)
- PPIL2 (peptidylprolyl isomerase like 2)
- PRPF18 (pre-mRNA processing factor 18)
- PROS1 (protein S)
- CCR9 (C-C motif chemokine receptor 9)
- ALOX5AP (arachidonate 5-lipoxygenase activating protein)
- ANXA11 (annexin A11)
- DLGAP4 (DLG associated protein 4)
- BHLHE40 (basic helix-loop-helix family member e40)
- FERMT2 (FERM domain containing kindlin 2)
- CDC20 (cell division cycle 20)
- LHCGR (luteinizing hormone/choriogonadotropin receptor)
- ABCA6 (ATP binding cassette subfamily A member 6)
- AKR1C1 (aldo-keto reductase family 1 member C1)
- RAD50 (RAD50 double strand break repair protein)
- CRYZ (crystallin zeta)
- NUP133 (nucleoporin 133)
- ATXN10 (ataxin 10)
- CNPPD1 (cyclin Pas1/PHO80 domain containing 1)
- CDC40 (cell division cycle 40)
- CRISP1 (cysteine rich secretory protein 1)
- DSG2 (desmoglein 2)
- DR1 (down-regulator of transcription 1)
- DDX31 (DEAD-box helicase 31)
- NOTCH1 (notch receptor 1)
- CACNB2 (calcium voltage-gated channel auxiliary subunit beta 2)

Down-regulated or lower (65):
- ACOT13 (acyl-CoA thioesterase 13)
- ACTA1 (actin alpha 1, skeletal muscle)
- ACTB (actin beta)
- ADCY1 (adenylate cyclase 1)
- ADGRE3 (adhesion G protein-coupled receptor E3)
- AMD1 (adenosylmethionine decarboxylase 1)
- ANXA3 (annexin A3)
- ARHGEF40 (Rho guanine nucleotide exchange factor 40)
- ARL1 (ARF like GTPase 1)
- ARMC8 (armadillo repeat containing 8)
- ARSB (arylsulfatase B)
- ASB1 (ankyrin repeat and SOCS box containing 1)
- ATP5MJ (ATP synthase membrane subunit j)
- ATP6V1D (ATPase H+ transporting V1 subunit D)
- BCKDHB (branched chain keto acid dehydrogenase E1 subunit beta)
- BTD (biotinidase)
- CD47 (CD47 molecule)
- CD55 (CD55 molecule (Cromer blood group))
- CD84 (CD84 molecule)
- CDH18 (cadherin 18)
- CDKL5 (cyclin dependent kinase like 5)
- CES3 (carboxylesterase 3)
- COL4A6 (collagen type IV alpha 6 chain)
- COL5A1 (collagen type V alpha 1 chain)
- COX7C (cytochrome c oxidase subunit 7C)
- CPA2 (carboxypeptidase A2)
- DAXX (death domain associated protein)
- DBN1 (drebrin 1)
- DEGS1 (delta 4-desaturase, sphingolipid 1)
- EED (embryonic ectoderm development)
- EGFR (epidermal growth factor receptor)
- EIF4G1 (eukaryotic translation initiation factor 4 gamma 1)
- FERMT2 (FERM domain containing kindlin 2)
- FGF18 (fibroblast growth factor 18)
- FGFR2 (fibroblast growth factor receptor 2)
- FRAT2 (FRAT regulator of Wnt signaling pathway 2)
- GFI1B (growth factor independent 1B transcriptional repressor)
- GK (glycerol kinase)
- GML (glycosylphosphatidylinositol anchored molecule like)
- GPATCH3 (G-patch domain containing 3)
- GPX7 (glutathione peroxidase 7)
- GRID2 (glutamate ionotropic receptor delta type subunit 2)
- GUCA2B (guanylate cyclase activator 2B)
- GUCY1A2 (guanylate cyclase 1 soluble subunit alpha 2)
- HADHA (hydroxyacyl-CoA dehydrogenase trifunctional multienzyme complex subunit alpha)
- HAMP (hepcidin antimicrobial peptide)
- HLA-DMA (major histocompatibility complex, class II, DM alpha)
- LSR (lipolysis stimulated lipoprotein receptor)
- MYL9 (myosin light chain 9)
- NOP14-AS1 (NOP14 antisense RNA 1)
- OXCT1 (3-oxoacid CoA-transferase 1)
- PAFAH1B3 (platelet activating factor acetylhydrolase 1b catalytic subunit 3)
- PIP4K2B (phosphatidylinositol-5-phosphate 4-kinase type 2 beta)
- POP4 (POP4 ribonuclease P/MRP subunit)
- PSME2 (proteasome activator subunit 2)
- PTPRC (protein tyrosine phosphatase receptor type C)
- STAT5B (signal transducer and activator of transcription 5B)
- TFDP1 (transcription factor Dp-1)
- TIMM17B (translocase of inner mitochondrial membrane 17B)
- ZC2HC1C (zinc finger C2HC-type containing 1C)
- ZNF783 (zinc finger protein 783)
- ZNF79 (zinc finger protein 79)
- ZNHIT2 (zinc finger HIT-type containing 2)
- ZNHIT3 (zinc finger HIT-type containing 3)
- ZNHIT6 (zinc finger HIT-type containing 6)

Gene set: CPC017 MCF7 24H-clomid-10.0
